Silenced gene: C8orf33
Species: Homo sapiens
Database: CM4AI KOLF21J CRISPRi Gene Perturbation Atlas, Harmonizome

Up-regulated genes (220):
GIPC3, ERVW-1, SCRT1, LOC114841035, GPX5, LGR5, MRC1, PLGLB2, GRIA2, PCDHGA2, GPR35, ANKRD2, DEPP1, SLC22A10, PTGS1, SPATA31H1, NEURL3, BHMT2, ACVR2B, COX8C, IZUMO4, SLC5A9, SHISA8, CNTN3, ZP2,
NGB, ZMAT2, YTHDC1, PLVAP, MYOM2, USP45, TMOD4, IZUMO3, SLC6A1, STK3, NANOS2, MYBPHL, TOGARAM2, CCNI2, IL10RA, ZBTB40, P4HA1, MARK3, CMTM5, UGT1A6, KCNH4, MAP3K7CL, TMPRSS4, C1QL2, CADM3,
TTC22, SCNN1B, PAPOLB, GPR61, TRPM5, AMER3, FOLR1, COL9A2, H2AC15, HAAO, PIWIL3, LAIR1, POSTN, B4GALNT1, DACT1, RGPD5, SPHKAP, SFRP4, COL4A5, HHLA2, BPIFC, MC5R, PTPRF, DRC7, UBE2L5,
LHFPL7, CENPF, TSPAN1, DDX4, SKOR2, RIMKLB, RNF222, PTPN22, TSPOAP1, PRR18, DRICH1, REP15, BCO1, AKR1C2, OR6B1, PLCD4, ADPRH, SPNS3, PDILT, LGMN, SP3, CD79A, CHRNA6, LVRN, TEX13B,
PPDPFL, FBH1, HELT, SGCA, ZNF835, MAPDA, TYRO3, ZNF141, RAB43, LY6L, VAV1, ATP8B3, LOX, ING5, VAX2, NPIPB8, ADRB1, GPR179, BBC3, IL1R1, XKR8, ZBTB45, PLET1, UTS2B, CMPK2,
SIGLEC14, SLC9C2, SPOCK1, OR52A5, FITM1, CLXN, AQP9, ERICH3, NUTM2B, CLIP4, ISM2, TPRX1, CD79B, UGT1A9, APOC4, PLAAT4, TBX20, LRRC72, C2CD4A, HLX, RPL3, TSC22D1, INSRR, NHERF4, HBM,
ELOVL5, ZAR1L, PCDHA3, NTRK2, ZDHHC5, ZBTB6, PCDHGB2, KL, CD247, ZFP92, SELPLG, ANTKMT, CEBPE, ST18, ACKR1, DOK2, FAM9C, PKHD1, ZNF71, SEL1L, TREX2, GBP3, DIO3, TMPRSS13, KCNA1,
SDR16C5, C1orf146, MBOAT4, ACTL8, DOK3, HIP1R, ARR3, OLIG1, LOC124900192, NCMAP, G6PC2, TG, PAGE4, CCR8, BSPRY, SMIM31, STMND1, ABCC9, PIH1D2, OPRL1, ACKR2, CABP5, RAX, KCNK9, GUCY2D,
GJD2, SLC18A3, CFAP206, GRAP, SIM2, CLEC3A, OR2T8, ZNF880, ELMO2, GPX7, MUC20, OR51E1, RETNLB, TDRD10, KCNE4, AKR1B10, NR4A3, NEFL, AGFG1, FLI1
